Gene set: CPC003 VCAP 24H-testosterone propionate-10.0
Species: Homo sapiens
Database: Enrichr library LINCS L1000 Chem Pert
Set type: genes differentially expressed after treatment with a drug or compound
Resource: https://clue.io/

Up-regulated or higher (75):
- AAK1 (AP2 associated kinase 1)
- ABI2 (abl interactor 2)
- ABL1 (ABL proto-oncogene 1, non-receptor tyrosine kinase)
- ADH5 (alcohol dehydrogenase 5 (class III), chi polypeptide)
- AKAP13 (A-kinase anchoring protein 13)
- AMDHD2 (amidohydrolase domain containing 2)
- ANKRD26 (ankyrin repeat domain 26)
- APBB2 (amyloid beta precursor protein binding family B member 2)
- APOE (apolipoprotein E)
- ARHGAP28 (Rho GTPase activating protein 28)
- ARHGEF3 (Rho guanine nucleotide exchange factor 3)
- ATF7IP (activating transcription factor 7 interacting protein)
- C1QB (complement C1q B chain)
- C5 (complement C5)
- CALM1 (calmodulin 1)
- CCDC144A (coiled-coil domain containing 144A)
- CDC14A (cell division cycle 14A)
- CEBPD (CCAAT enhancer binding protein delta)
- CEP170 (centrosomal protein 170)
- CFH (complement factor H)
- CFHR4 (complement factor H related 4)
- CHCHD7 (coiled-coil-helix-coiled-coil-helix domain containing 7)
- CLCN7 (Cl-/H+ antiporter 7)
- CSNK2A1 (casein kinase 2 alpha 1)
- CUL5 (cullin 5)
- CYP3A43 (cytochrome P450 family 3 subfamily A member 43)
- DBP (D-box binding PAR bZIP transcription factor)
- DDIT4 (DNA damage inducible transcript 4)
- DHRS9 (dehydrogenase/reductase 9)
- DMPK (DM1 protein kinase)
- DNAJC9 (DnaJ heat shock protein family (Hsp40) member C9)
- DNTTIP2 (deoxynucleotidyltransferase terminal interacting protein 2)
- DOCK6 (dedicator of cytokinesis 6)
- DRD1 (dopamine receptor D1)
- DYNLL1 (dynein light chain LC8-type 1)
- EDEM3 (ER degradation enhancing alpha-mannosidase like protein 3)
- EIF4B (eukaryotic translation initiation factor 4B)
- ENSA (endosulfine alpha)
- EZH1 (enhancer of zeste 1 polycomb repressive complex 2 subunit)
- FAM184A (family with sequence similarity 184 member A)
- FLNA (filamin A)
- FLT1 (fms related receptor tyrosine kinase 1)
- FUBP1 (far upstream element binding protein 1)
- GNAT1 (G protein subunit alpha transducin 1)
- GSTZ1 (glutathione S-transferase zeta 1)
- GTF2E2 (general transcription factor IIE subunit 2)
- HADHA (hydroxyacyl-CoA dehydrogenase trifunctional multienzyme complex subunit alpha)
- HCCS (holocytochrome c synthase)
- HLF (HLF transcription factor, PAR bZIP family member)
- ITGA7 (integrin subunit alpha 7)
- KLHL27 (kelch like family member 27)
- KLK13 (kallikrein related peptidase 13)
- KPNB1 (karyopherin subunit beta 1)
- KRT31 (keratin 31)
- LMO4 (LIM domain only 4)
- MARS1 (methionyl-tRNA synthetase 1)
- ME2 (malic enzyme 2)
- MIR9-1HG (MIR9-1 host gene)
- MNAT1 (MNAT1 component of CDK activating kinase)
- MOG (myelin oligodendrocyte glycoprotein)
- NOP14-AS1 (NOP14 antisense RNA 1)
- NPRL3 (NPR3 like, GATOR1 complex subunit)
- NUP210 (nucleoporin 210)
- P2RY13 (purinergic receptor P2Y13)
- PKIG (cAMP-dependent protein kinase inhibitor gamma)
- PLS1 (plastin 1)
- PPP2R3C (protein phosphatase 2 regulatory subunit B''gamma)
- PPP2R5B (protein phosphatase 2 regulatory subunit B'beta)
- PSMD10 (proteasome 26S subunit, non-ATPase 10)
- PTPN2 (protein tyrosine phosphatase non-receptor type 2)
- RAD50 (RAD50 double strand break repair protein)
- SOS2 (SOS Ras/Rho guanine nucleotide exchange factor 2)
- TAX1BP1 (Tax1 binding protein 1)
- TEX41 (testis expressed 41)
- TRAPPC6A (trafficking protein particle complex subunit 6A)

Down-regulated or lower (168):
ZC2HC1C, PTPRC, CDKL5, PLEKHH3, GM2A, FXYD3, H2AZ2, ETF1, GFI1B, UBE3B, GAS7, ABHD2, CD86, GRK3, DENR, DCAKD, GPLD1, REEP5, CD47, GDF2, PSME2, AMH, GK, EXOSC4, NRIP1,
ANO10, DAXX, CNOT4, AURKA, BACH1, TGFBR2, NOLC1, CENPA, ATP6V0A1, ACTR5, FRMPD4, ZNHIT2, AGGF1, CYP2D6, FRAT2, DOCK5, TFDP1, JMJD6, TRAPPC13, FBLN1, KRT4, LINC00652, CPNE6, DKFZP434A062, COL4A6,
FTCD, ARSB, ATP5MJ, GUF1, ZNF783, PSMG1, BABAM2, APPBP2, ANXA5, CHST3, H2AC6, BCL6, LSR, FOLH1, CDKN2D, EGFR, TRIB3, KCNJ12, COASY, CLDN9, KIF14, CDH18, CIAO3, DBN1, CDC16,
ARL1, ANKRD36BP2, CHEK1, IKBKE, H2AC4, HNRNPL, CRISP3, COX5B, PAFAH1B3, GTF2A1, BMP5, DLGAP1, BTN3A1, DUSP3, ANKRD12, FGFR3, H2BC5, EED, ATN1, CBS, ARMC8, WASF3, H2AC8, PRKACA, BICD2,
SYNRG, NENF, HS6ST1, COA1, NR4A2, PTPN21, TP53BP2, CTTN, SMNDC1, NRIP3, GPATCH3, URI1, PIP4K2B, ICA1, ARHGEF40, GUCY1A2, HNRNPC, CETP, DEGS1, IL1B, FRAT1, ARHGAP26, BCKDHB, GABRG2, FCGR2C,
INHBE, HMGCS1, ARHGEF10, ASIC3, APAF1, CASP10, HTR3A, LHX1, COL5A1, COPS8, STAT5B, AKT1, BTF3P11, CES3, CD84, PTMA, SHB, ASB1, ACTB, APRT, LAGE3, CLK4, AP1S1, CHD9, C7,
FERMT2, NOS2, CCPG1, ILK, DDX27, GNA11, ARAP3, SPTAN1, DZIP3, OXCT1, TSLIG2, CCNC, FXYD7, ATM, ASTN1, GYG2, CHRNA4, TRAM2
